9hr bendazac
Rattus norvegicus, Enrichr library TG GATES 2020

Set type: genes differentially expressed in rat or human cells and tissues after a compound
Resource: https://toxico.nibiohn.go.jp/english/

Genes (355):
Abcd1 Abhd15 Acat2 Acbd6 Acly Acot12 Acot2 Acot3 Acot4 Acss2 Actn1 Acy3 Adamts5 Ahsp Aig1 Akap1 Alas2 Aldh1a1 Aldh1a7 Aldh1b1 Alox15 Amigo1 Angptl4 Ankh Ankrd46
Anp32a Anxa1 Anxa3 Apobec1 Apol9a Por Arhgap26 Arrdc3 Atosa Atp8a1 B3galt4 Bambi Bmf Bnip3 Bpgm Btbd2 C2h4orf46 Ca2 Cant1 Caprin2 Cav2 Ccdc120 Ccnl2 Cd38 Cd52
Cdc25b Cdc42ep3 Cdh2 Cebpz Chic1 Chn2 Chodl Cidea Cited2 Cldn10 Clec4a1 Clec4a3 Clmb Colq Cotl1 COX20B Cpt2 Crat Creb3l3 Creld2 Crem Crnkl1 Crppa Csgalnact1 Csrp1
Cxcl12 Cxcl13 Cyfip2 Cyp26a1 Cyp2j4 Cyp4a1 Cyp4a3 Cyp7a1 Dact2 Dcaf6 Ddhd1 Decr1 Decr2 Dhcr7 Dhdds Dpysl2 E2f5 Ech1 Eci1 Ecpas Ednrb Egr1 Ehhadh Elapor1 Emc6
Enc1 Epb41 Eva1a Evi2b Extl1 Fabp7 Fbxo33 Fdft1 Fdps Fgr Fitm2 Flvcr2 Fmo2 Foxa3 Frg1 Fyb1 Gabarapl1 Gadd45b Gbp2 Gbp7 Gclc Gde1 Gmfb Golm1 Golph3l
Gpm6a Gpsm3 Grb7 Gskip Gss Gtf3c3 Gucy1b2 Hacl1 Hadhb Hamp Hck Hdac11 Hdip1 Hectd1 Hemgn Hes6 Hmgcs1 Hpse Hsd17b7 Hsdl2 Id4 Idi1 Ifgga2l1 Ifi44l Igfbp1
Il13ra2 Il1r1 Impa2 Impact Insig2 Irx1 Jarid2 Jchain Jmjd6 Khdrbs3 Klf4 Klhdc7a Klhl21 Lap3 Lgsn Lima1 Lims2 Lin7a LOC100909928 LOC100911033 LOC102546784 LOC102550246 LOC102552369 LOC102557354 Lrat
Lrp3 Lrp5 Lrrc8d Lrrfip1 Ly86 Lypd8l1 Magi3 Manba Map2k6 Map7d1 Marcks Mcm4 Mcm6 Mcpt1 Mcrip2 Mdfic Mdm2 Mest Mettl15 Mga Mgll Mims2 Mmd2 Mrnip Msmo1
E2f2 Mtap Mvd Myo5b Myo7b Naa30 Nabp1 Nbn Nceh1 Ndst1 Nfil3 Nfyb Nim1k Nr1i3 Nr3c1 Nrbp2 Nrep Nsdhl Nt5e Oaf Ogt Osbpl11 Pak1 Palmd Pank1
Papss2 Pawr Pcsk9 Pdlim2 Pdxp Pex11a Pik3r1 Pkdcc Pklr Pla2g12a Pla2g4a Plek Plscr1 Plscr2 Pmepa1 Pmm1 Pmvk Pnpla3 Pou6f1 Ppcs Ppm1k Ppp1r26 Ppp1r3b Ppp2r2d Prkab1
Prkcb Prpf4b Prune2 Ptk2b Ptprf Pus3 Pxmp4 Pyroxd2 R3hdm2 Rab30 Rab32 Rab40b Rangrf Rarb Reck Rffl Rhof Rin2 Rsad2 Rtn4rl1 S1pr1 Scarb2 Sec31a Selenop Sesn1
Sgms1 Sh3bgrl2 Sh3glb1 Shank2 Shisa3 Sik2 Slc13a4 Slc22a23 Slc22a5 Slc25a20 Slc25a42 Slc29a1 Slc38a2 Slc3a2 Slc43a1 Slc4a1 Slc8a1 Sltm Smco4 Sod3 Spag9 Sppl2a Sptan1 Sqle Srd5a1
Sri Srxn1 Ssh1 Stac3 Stk24 Sun2 Tapbp Tbl1x Tcea3 Tent5c Tfec Tgfb1 Tgoln2 Thnsl2 Thrsp Timm10b Timm9 Tm7sf2 Tmcc2 Tmcc3 Tmem86a Tnfrsf12a Tnfsf13 Tom1l2 Topbp1
Tp53i13 Tpst1 Trim5 Tsc22d1 Tsc22d3 Tsku Tstd3 Ttc8 Txnrd1 Tyms Ube2o Usp10 Usp39 Vim Vnn1 Vopp1 Vwa8 Wdr89 Xiap Xpnpep2 Yaf2 Zeb2 Zfand2a Zfand5 Zfp266
Zfp367 Zfp385a Zfp426 Zfp958l1 Zrsr2-ps1
